Vismodegib_SNU-1
Homo sapiens, Harmonizome dataset Tahoe Therapeutics Tahoe 100M Perturbation Atlas

Vismodegib perturbation in SNU-1 cell line (Tahoe Therapeutics)

Set type: drug perturbation
Association: gene-drug perturbation associations by differential expression of gene following drug perturbation
Measurement: gene expression by RNA-seq

Increased expression (100):
- PDGFC (platelet derived growth factor C)
- CAMTA1 (calmodulin binding transcription activator 1)
- KDM3A (lysine demethylase 3A)
- ADAM10 (ADAM metallopeptidase domain 10)
- RTN4 (reticulon 4)
- ANK2 (ankyrin 2)
- ZNF292 (zinc finger protein 292)
- TBL1XR1 (TBL1X/Y related 1)
- DSCAM (DS cell adhesion molecule)
- PDE4D (phosphodiesterase 4D)
- YAP1 (Yes1 associated transcriptional regulator)
- ZNF644 (zinc finger protein 644)
- EEF1A1 (eukaryotic translation elongation factor 1 alpha 1)
- PUM2 (pumilio RNA binding family member 2)
- PYGB (glycogen phosphorylase B)
- ERO1A (endoplasmic reticulum oxidoreductase 1 alpha)
- NBAS (NBAS subunit of NRZ tethering complex)
- PICALM (phosphatidylinositol binding clathrin assembly protein)
- GBE1 (1,4-alpha-glucan branching enzyme 1)
- UBR5 (ubiquitin protein ligase E3 component n-recognin 5)
- VCL (vinculin)
- SMYD3 (SET and MYND domain containing 3)
- ZNF608 (zinc finger protein 608)
- VMP1 (vacuole membrane protein 1)
- ITGB1 (integrin subunit beta 1)
- RBM39 (RNA binding motif protein 39)
- ZFAND3 (zinc finger AN1-type containing 3)
- CNOT6L (CCR4-NOT transcription complex subunit 6 like)
- DOCK3 (dedicator of cytokinesis 3)
- ASXL1 (ASXL transcriptional regulator 1)
- ECT2 (epithelial cell transforming 2)
- LPP (LIM domain containing preferred translocation partner in lipoma)
- NAMPT (nicotinamide phosphoribosyltransferase)
- EXT1 (exostosin glycosyltransferase 1)
- BTAF1 (B-TFIID TATA-box binding protein associated factor 1)
- CD55 (CD55 molecule (Cromer blood group))
- PLEKHB2 (pleckstrin homology domain containing B2)
- RBM33 (RNA binding motif protein 33)
- SAMD4A (sterile alpha motif domain containing 4A)
- ZCCHC7 (zinc finger CCHC-type containing 7)
- FLNB (filamin B)
- PRELID2 (PRELI domain containing 2)
- SFPQ (splicing factor proline and glutamine rich)
- CDC73 (cell division cycle 73)
- TBC1D22A (TBC1 domain family member 22A)
- TJP1 (tight junction protein 1)
- ZEB1 (zinc finger E-box binding homeobox 1)
- RPL4 (ribosomal protein L4)
- HIVEP2 (HIVEP zinc finger 2)
- GLS2 (glutaminase 2)
- EIF4A2 (eukaryotic translation initiation factor 4A2)
- PSAT1 (phosphoserine aminotransferase 1)
- RBM26 (RNA binding motif protein 26)
- TENT4A (terminal nucleotidyltransferase 4A)
- JMJD1C (jumonji domain containing 1C)
- USP9X (ubiquitin specific peptidase 9 X-linked)
- FAR1 (fatty acyl-CoA reductase 1)
- MEF2A (myocyte enhancer factor 2A)
- CASC3 (CASC3 exon junction complex subunit)
- NCOA3 (nuclear receptor coactivator 3)
- PPP2R2A (protein phosphatase 2 regulatory subunit Balpha)
- SF3B1 (splicing factor 3b subunit 1)
- SCAF8 (SR-related CTD associated factor 8)
- KMT2E (lysine methyltransferase 2E (inactive))
- PTBP2 (polypyrimidine tract binding protein 2)
- NCKAP1 (NCK associated protein 1)
- CNOT1 (CCR4-NOT transcription complex subunit 1)
- CNOT4 (CCR4-NOT transcription complex subunit 4)
- RB1CC1 (RB1 inducible coiled-coil 1)
- NKTR (natural killer cell triggering receptor)
- HERC4 (HECT and RLD domain containing E3 ubiquitin protein ligase 4)
- BRWD1 (bromodomain and WD repeat domain containing 1)
- WDFY3 (WD repeat and FYVE domain containing 3)
- NUP58 (nucleoporin 58)
- AHCTF1 (AT-hook containing transcription factor 1)
- SOX6 (SRY-box transcription factor 6)
- ATOSA (atos homolog A)
- DHX15 (DEAH-box helicase 15)
- SQSTM1 (sequestosome 1)
- CCNY (cyclin Y)
- BIRC6 (baculoviral IAP repeat containing 6)
- ATP11A (ATPase phospholipid transporting 11A)
- SEC24D (SEC24 homolog D, COPII component)
- PGK1 (phosphoglycerate kinase 1)
- GARS1 (glycyl-tRNA synthetase 1)
- TOP2B (DNA topoisomerase II beta)
- ANKRD10 (ankyrin repeat domain 10)
- U2SURP (U2 snRNP associated SURP domain containing)
- RBM25 (RNA binding motif protein 25)
- ZMYM2 (zinc finger MYM-type containing 2)
- ECPAS (Ecm29 proteasome adaptor and scaffold)
- SREK1 (splicing regulatory glutamic acid and lysine rich protein 1)
- MAPK8 (mitogen-activated protein kinase 8)
- PTK2 (protein tyrosine kinase 2)
- FOXJ3 (forkhead box J3)
- SPTAN1 (spectrin alpha, non-erythrocytic 1)
- SRSF1 (serine and arginine rich splicing factor 1)
- RAD23B (RAD23 nucleotide excision repair protein B)
- PRPF38B (pre-mRNA processing factor 38B)
- PIWIL1 (piwi like RNA-mediated gene silencing 1)

Decreased expression (100):
GAPDH RBMS3 PTMA ACTG1 PABPC1 SCD BMP10 B3GALT1 PFN1 TNFRSF11B HSPB1 PKM CPED1 CITED2 S100A6 HSP90AA1 RPS8 RPS6 HSP90B1 RPL35A ARL4C POTEF RPLP1 HMGA1 PDIA3
ENO1 S100A4 RPLP0 AHNAK LDHA LOC112694756 RPS21 TPM4 HSPD1 MKI67 GLI3 FTL RPL32 RPL36 PDE4B EEF2 PDE7B RPL23 GCNT1 RPL34 DUSP6 S100A9 FOXP1 NAV2 ANXA1
RPL8 CCND1 RPS19 RPL19 NUCKS1 RPL12 RPS23 RACK1 RPL27A TXNRD1 TMSB10 RPS11 HSPH1 RPS14 RPL7A RSL1D1 SDK1 RPLP2 EIF4G3 MTDH EIF2AK2 CAMKMT CCNI MT2A RPS4X
BSG SMC4 ASTN2 TPI1 RRBP1 SBF2 SLC38A2 EEF1G RPS13 ACACA NAP1L1 RPS27A HMGCS1 SLC25A6 CALM1 PPP1R9A ITSN1 LOC102724023 RPL31 HNRNPA1 RPL28 SMNDC1 HSPA5 RPS5 HSP90AB1
